MGS1244 Murine age6wk primary myoblast Pax3GFP Mdx v WT GSE15155
Mus musculus, Enrichr library SysMyo Muscle Gene Sets

Study: GSE15155
Set type: genes differentially expressed in disease samples or models against controls
Resource: http://sys-myo.rhcloud.com/

Down-regulated or lower (119):
1300002E11Rik AA414768 Abca5 Adgrf5 Adgrl4 Afdn Agmo AI661453 Alox15 Aspn Atp6v0e2 B4galt4 Bdh2 Bmal1 C1qtnf9 Ca4 Ca8 Calcr Cav2 Ccdc3 Ccng2 Cd24a Cd34 Cd38 Cd93
Ceacam1 Cldn5 Clstn3 Cnn1 Cobll1 Cpe Crispld1 Csf2rb2 Ctla2a Ctla2b Cxcl12 Dysf Ednrb Hlf Esam F11r Fabp4 Fgd5 Flt1 Gem Gimap4 Glud1 Gpihbp1 Gpr4 Gpx2
Gucy1b1 Hddc3 Hspa12b Icam2 Kcna1 Kcne4 Kdr Kitl Loxl2 Mcf2l Mgarp Mmrn2 Mpzl2 mt-Nd5 Psap Mtmr6 Myct1 Myoc Nap1l5 Nherf2 Nos3 Notch4 Tec Pde4b Pde8a
Pecam1 Per2 Plekhb2 Plp1 Podxl Pparg Ppp1r14a Procr Prss12 Ptprb Ptprm Rap1b Rapgef3 Rasip1 Rerg Rgs5 Robo4 S1pr1 Samd5 Cd36 Sh3gl3 Shroom4 Slc22a3 Smim48 Sos2
Sox17 Srgn St8sia6 Sybu Tcf15 Tcp11l2 Tek Thbs2 Timp4 Tmem204 Tmem43 Tnxb Tspan13 Tspan2 Ttyh1 Twsg1 Ushbp1 Vtn Vwa1
